Gene list: BE-77-XF69_0.01uM
Species: Homo sapiens
Database: Harmonizome dataset NIBR DRUG-seq U2OS MoA Box Gene Expression Profiles
Description: Dose=0.01uM (Novartis)
Set type: drug perturbation
Association: gene-drug perturbation associations by differential expression of gene following drug perturbation
Measurement: gene expression by RNA-seq

Increased expression (2):
- APRT (adenine phosphoribosyltransferase)
- PPDPF (pancreatic progenitor cell differentiation and proliferation factor)

Decreased expression (1):
NADSYN1
